Organism: Homo sapiens
Source: Harmonizome dataset Carcinogenome Chemical Perturbation Carcinogenicity Signatures
Set type: small molecule perturbation
Association: gene-small molecule perturbation associations by differential expression of gene following small molecule perturbation
Measurement: gene expression by L1000 assay

Increased expression (564):
TCFL5 POLD4 S100A4 NUCB2 WIF1 NME7 GDI1 GRN PTPN1 NIT1 KIF5C METRN CREG1 TUBB2B SKIC2 RTN3 STUB1 TMEM50A SNAP29 GAA INTS3 UBE2L6 DYRK3 PFN2 MOSPD3
WFS1 HCFC1R1 TNNT1 DUSP6 BNIP3L C1QL1 MAP4K4 ZMAT5 HIF1A PSENEN CRIP2 SPANXA1 FAH MFAP2 GABARAPL2 H1-0 LCMT1 ELOB DRAP1 SH3BGRL3 CLDND1 LAGE3 PROS1 HSPA1A HMG20B
HTRA1 FYN TSEN34 CSF1R GNAI2 TIPARP CBX4 TNFRSF1A LOC122526780 MLLT11 FGD1 SH3BP5 BMP2 EIF3L CARHSP1 ABCD3 CEP131 SERPINA5 IFT52 GLO1 ST3GAL5 PPP4C MARCKSL1 TIMP2 PSME1
HEY1 GLRX CAMK2N1 CD2BP2 CSTPP1 DLK1 TFG SERTAD3 ALDOC NXPH4 MEX3D CIAO2B SGCE ATP6V1E1 CETN2 ADAM28 JUN DLL3 ARHGAP29 LSP1 SALL1 AGBL5 RTL8C TWF2 STC1
UBTD1 DDIT4 TMEM184B DHRS1 SHARPIN BLVRB DOCK1 CBR1 MLPH PRCP ZCCHC24 EPHX1 STX1A POPDC3 MAN2B1 DOCK4 CYB5R3 RUVBL1 PACSIN2 TFF2 ATP1B1 MXI1 GPX4 SPAG16 NUDC
EGR3 C4BPA LTA4H FAM50A KYAT1 TCIM SPANXB1 FNBP1L ATP6V0C DNAJC12 CRYZL1 DYNLT3 UBE2V1 SYT17 USB1 RNPS1 PIK3C2B STX5 WDR76 NECAB3 PFKM HEBP1 PRSS2 DPYSL2 FOS
NENF LGALS1 ADGRG2 CSNK2B NAGK LRRC42 ID2 EEF1A2 TSC22D1 ZC4H2 PDK4 TBC1D16 MYH10 SLC38A6 ARFIP2 PIGT COX7A2L NELFE EIF3G JOSD1 ID1 SERF2 VPS35 TMSB15B MSANTD3-TMEFF1
NBEAL2 WLS ETNK2 BACH2 SDC4 WBP1L COL6A1 TSR3 ADAM15 ACOT8 PCSK1N HECTD3 ATOX1 CSNK1E PSMD2 AGPAT1 CALCOCO1 FXYD6-FXYD2 BCL2L1 GABARAP PTK2B ABCD1 ID3 ABLIM3 IFT81
VPS39 PIEZO2 FTSJ3 ARRB2 AP3S1 GRINA REC8 SNAI2 NDUFB4 EFHC1 TRPC1 PPT1 SS18L1 PAEP EPOR SH2B3 BNIP3 COL21A1 ABHD8 DCX EYA1 BSG MINPP1 MIER2 PSMD4
PAPSS1 CASKIN2 ABCA7 KLHL25 ENO2 TM4SF4 MAPK7 FKBP8 AKR1B1 TTI1 UGT2B15 PSME3IP1 PID1 SPI1 DDX27 TNFRSF21 MFGE8 CUTA P3H1 TAFAZZIN RPL8 ARHGEF18 SOX3 TCEA2 DKK3
TXNRD1 CTSD GOLGB1 CDK5 LYPD1 PRAF2 PMM1 WDR19 KATNA1 CHST15 FBXL12 MRTFB PACS2 CACNG4 PSME2 PDE6D JCAD WDTC1 APLP1 IFT27 MPV17L-BMERB1 AAMDC MAPKAPK2 EIF2D RAB4B
DHRS2 PWP2 ANXA10 POLR2E NPTX1 CRYZ CLDN18 AGL KRT8 NFKBIE ZNG1A FAM114A1 MEA1 PEG10 THOC1 TAF13 LALBA MFAP1 RING1 ARL3 GYPC UFD1 PCDHA9 RBBP9 LOC107986346
RAB13 HEXB NR2F6 SFXN3 ALOX5 FSCN1 RNF114 ARSA GDAP1 MED20 MICALL2 CDK2AP2 NAB2 PLXNA3 SLC34A2 AP1B1 ACD TRIM9 CMC4 KIAA0930 NLGN4X CHMP1A SDF2L1 TAC4 IGFBP3
CBY1 SH3GLB2 UBXN1 MEF2B UBA52 SPSB3 TXNL4B CD101 EDIL3 TM7SF2 RPS6KA2 COPG1 CPA2 COL6A2 PLA2G15 SBDS MICU1 ATG2A AGER UBL5 NFKBIL1 ST13 HBE1 HHIPL2 IFT57
PRSS23 BCORL1 TNFAIP8L2-SCNM1 PDGFRB CLEC16A LSR SSR4 SLC25A17 APBB1 DLX5 PRDM12 FCHO1 UBE2E3 IRF3 VASH1 SVEP1 ANKRD28 KIRREL1 FBXO2 CADM1 PTTG1IP PLXND1 DNAL4 ZNF248 RHOG
EDC3 CENPB MILR1 SCPEP1 CHRNA9 LMTK1 CISH MBOAT7 CDKN1C WARS1 SALL2 SOX11 POLR2J3 IL9 AKT2 NKAIN1 XDH EFNA4 SMARCD3 VAT1 CCNH SERPINI1 SERPINA1 KLHDC3 NPTX2
TM4SF20 GPR137 SNTA1 TSPAN15 COMMD9 HSPA13 P4HA1 PALM GRM3 ERI3 SSR2 CHIC2 EPN2 VEGFA DHRS7 BBS9 ZFAND3 ARL4C ARL14 CAV1 ATF3 KLF12 PLXNB2 ARF3 TUBGCP2
IFI6 ATP6V0D1 FFAR1 IRS1 POLR2F ABHD6 PRDX5 CDKL3 PLEKHO1 SPON1 PBXIP1 ENAH NBPF3 OSER1 SOX12 ANKRD46 KLHL7 TCEAL2 SLC43A3 PTOV1 CAV2 VAMP7 CCL21 ADGRL1 SLC1A1
BCKDK ANOS1 PLS1 HIVEP3 ETNPPL MMP2 SUPT5H MBOAT2 INO80B TIMP1 PRR36 PLPP2 TSHZ2 PNPLA2 ARHGAP9 IGF2BP3 ANGPTL4 SPTSSA PLSCR4 PI4K2A RBM42 PRR14 CETN3 HS2ST1 MARK4
SMARCB1 ANKMY2 AKR1A1 DGCR6L BLVRA LOC124900388 BGLAP AMOT MBD5 OSBPL10 RECQL4 ECM1 SLC19A3 CSN1S1 STX10 TTLL7 AARS1 RAB5C HSF1 ZNF324 POLR2I CALCRL SRP54 UNC5B NUCB1
FBXL7 GTPBP2 PEA15 FOXJ3 TRHDE SV2A COPB2 SOD1 FLT4 GAGE8 SEMA4F GBA1 GAMT SEPTIN10 RBPJ TMPRSS15 ETV5 UBL4A MCOLN1 FOXA2 IKBKG CDH12 LUC7L WNT5A LIMD2
MCAT GAS1 IFT140 SRP14 CELA2A LYL1 NASP PI4KA DAD1 ABCA4 WNT6 SIGLEC5 MTCH1 NHERF2 HDAC5 ACTR5 SF3B4 PEX16 RPL36A RPL29 OMG ZNF768 EHD2 PLCB3 ITGA1
CST5 DHX40 ANGPTL2 DBN1 GPAA1 BOLA2B DIABLO MTA1 TBX10 HPSE NECTIN3 RARG GAPDH AAMP

Decreased expression (727):
ADI1, S100A8, MSMO1, ASCC3, ACOT9, MAPK13, ANXA3, AVEN, SPAG7, TTK, MELK, PCBD1, CCNA2, CCNB2, DNM1L, HERC6, KIF14, CCDC59, NUDT15, FAM20B, REPIN1, MCUR1, INSIG1, AGMAT, CYP20A1,
TOP2A, C1QBP, ASPM, MSRA, ZBTB35, MRPL15, RXYLT1, CLPX, PCCB, MCM9, LYPLA1, POMK, MTPAP, PRC1, S100A9, PBK, TMEM267, ACOT2, YARS2, PLK1, KANSL2, DCK, SLC35F2, NOP14, MAD2L1,
RNF38, TLCD3A, SLC29A2, RPP25, NSMAF, CYP51A1, ITGAE, KIF20A, METTL1, CENPC, GTPBP8, PCNA, PPID, BAZ1A, PPP1R8, PAXIP1, DEPDC1, PSMD5, LIPT1, WDR12, RBM28, ELOVL6, RBM3, SRPRB, TFB2M,
CRK, FXN, MAK16, EIF5, KAT5, TPK1, HMGCS1, CLOCK, NDUFS1, FAIM, RPH3A, NDC1, PDHB, ANKRD10, TUBB6, SLC25A46, SRSF8, STAT6, AKAP8, KAT7, WDR43, ENDOG, STAT3, PRRG4, MMADHC,
NFKB1, CDK1, HEATR1, CTPS1, PTER, CD58, PHKA1, NNT, POLR3B, ECT2, TM9SF3, DBF4, SLC25A2, FOXM1, GALP, CDC20, CLN6, PYROXD1, HSPE1, HMMR, UBXN8, PDCL3, KIF4A, DDX54, WDR82,
TRIP13, CEBPZ, RACGAP1, DACT1, ST20-MTHFS, MTIF2, FDFT1, LANCL2, IPCEF1, BCLAF1, NCAPG2, PFAS, PPIG, NME6, TMEM87A, GTPBP6, HMGB2, ZNF574, ABCE1, TRAF1, CTPS2, PUS1, TMEM33, GNL3, IMP4,
TXNDC9, ZMYND11, ZNF430, ATIC, PMF1-BGLAP, KEAP1, ALG9, ITCH, SYNCRIP, VPS54, SBNO1, HSPA14, ZC3H4, DLGAP5, TCERG1, SSB, SH3D19, LYRM2, UTP20, YEATS4, PUS7, ERAP2, RABEPK, YJU2, SELENOT,
PARVB, ZFAND1, IRAK4, ZNF783, ABCA5, PILRB, THAP1, THUMPD2, ZC3H15, ATG9A, RCHY1, MCM10, TTC27, FRAT2, YTHDF2, LRP10, RPIA, THADA, FBXW2, OPA3, PAIP1, CD320, DYNC1LI1, HMGB1, EMC6,
LBR, UFL1, EIF2B5, ETNK1, HSPD1, RABIF, APPL1, CHODL, INPP4B, NDUFAF4, PLCB4, MTDH, EVC, CCDC7, UBE2K, CEP55, HMGCR, FANCI, NIP7, ABHD14A, TMEM185B, THOC2, REEP4, SET, SMAP1,
ARMCX5, ARAP2, YRDC, MRPL48, GYG1, RPAP3, TMPO, BIRC5, TSR1, SREK1, CLIP1, PHF11, KIF23, NCAPH, RBM47, RETREG3, ENOSF1, HSPA4L, EOGT, CNDP2, FIS1, TMEM184C, PEX13, MGAM, RALA,
LY6G5C, XAF1, CMPK1, DPY19L4, AFG3L2, C1GALT1C1, CIAPIN1, ZZZ3, RAD23B, TDP1, SPAG1, POLE3, CDC50A, DOLK, DNAJB6, CRYL1, FASTKD2, UTP25, VCP, ASDURF, TM7SF3, BDH1, RASSF1, SMYD2, DNAJC2,
CNOT7, TARBP2, DCAF17, PTPN20, NUP54, PPP1R12A, TRMO, HNRNPAB, METTL8, SLC7A6, SMAGP, PAK1IP1, ZBTB38, CENPA, CAND1, GOLGA1, UBP1, ZNF136, OTUD4, TARBP1, DNAJB14, ATF5, DCPS, NUBP2, P2RY1,
OAS2, SLC25A12, SMC1A, PDCD6IP, MRPS7, RAB33B, LRIG3, TNIP1, WAC, TAX1BP3, LDHD, NLRP4, AUH, TVP23B, NAA15, ASXL2, TIMM13, EXPH5, HPRT1, TPX2, PLEKHB2, REEP5, F13A1, YAP1, DDX39A,
NMI, NEK7, SV2B, ENOX2, EPCIP, FBXL4, CDK7, KIF11, MRS2, HJURP, CDCA8, SMPD4, RRN3, SMAD2, CKMT1A, BCAT1, IDI1, DERA, SPAG5, WSB2, EIF4G1, LGALSL, XYLT2, SUCLG2, CHI3L2,
HDHD3, CAAP1, PISD, SOAT2, THUMPD1, POLR1G, ZNF451, PPRC1, PLBD1, ANAPC1, PHF2, BNIP2, SPTAN1, SPPL2A, REV1, SLC39A4, PHACTR2, NIT2, MAN2A2, CEBPG, DDRGK1, KMT5B, SSBP1, NDUFB2, MTX2,
ZBTB43, RSAD1, LYRM4, AGO4, TRAF6, IBTK, UBE2C, PDS5A, STX17, PUM3, ANKRD49, SFMBT1, SREBF1, CDKN2AIP, MRPL35, MAPKAP1, NOLC1, FUT3, TMED3, MRPL46, PDSS1, SNRPA1, ZBTB24, USP19, H2BC12,
PRPS2, SETD1B, KPNA2, ACYP2, ENTPD5, UCHL5, ISCA1, ARL5A, EXOSC8, DLAT, TMEM168, CCNT1, UCK2, NMD3, NFX1, WDR37, CDC73, RIOX1, MINDY1, TOR1B, MYZAP, H2AC6, CCNDBP1, STIL, SMC5,
SERPINB3, UBE2G1, DMXL1, MRPL58, BICD2, SELL, CKAP2, TRAPPC8, FEM1B, GRPEL1, FLT3, GGNBP2, ETFA, TFCP2L1, EMP3, SEPHS1, MEMO1, PRDM4, FASN, VDAC3, CUL5, PCBP1, HHAT, HACD1, UTP3,
KPNA3, NOP16, TMEM248, OXR1, CUL1, TLK1, YAF2, CYB561D2, MKI67, SERPINB13, PIGB, ESRP1, NFU1, RAB3GAP1, CFLAR, NOL8, ZWILCH, RIOX2, SRSF3, SYNE2, MARCHF7, EYA2, DARS1, VRK1, SUV39H1,
MTARC1, KRR1, PTMA, USO1, DDX52, MSL2, PLP2, LIMK2, DAZAP1, SPOUT1, MRPL34, ESF1, MSL3, NDC80, CRTC3, SDAD1, POMZP3, POLR3E, SLC61A1, RCC1L, ZNF556, DCLRE1A, TMT1A, CASP6, TMEM43,
PGM1, NUP153, TWF1, NANS, PLGRKT, LETM1, PSMG1, LMNB1, PSRC1, NAA35, GEMIN4, CLK4, SP2, NUP210, OAS1, SLC2A9, CLUH, PPP1R2, DHTKD1, CNNM3, CHUK, POLR3D, MOGAT1, SNUPN, PPP6C,
OVOL2, RIOK2, PROSER1, NUCKS1, SH2D4A, RABGGTA, COIL, SIGMAR1, ATP8A2, RNPEP, YME1L1, NAT10, RIPPLY2-CYB5R4, SPCS3, IVD, BRIX1, ATP6V1G1, GLS2, NPIPA6, ENTPD6, TMEM109, NAAA, CCNB1, NCBP3, ERMP1,
H2BC4, KIF5B, MAIP1, TOPORS, UNC13B, RWDD2B, DNMT3L, SLC2A8, MDN1, FNBP4, SPOP, RTP4, HEXIM1, CKS2, SUZ12, PTS, MRPL39, SRSF10, PRPF4, TEAD4, THAP4, CCT2, PPP2CA, CAPZA1, TRIAP1,
IFI44L, PVALB, PRP4K, BCL7B, LRRC61, CHL1, ENTR1, TRIM56, UQCRFS1, APOBEC3A_B, SCYL3, NEK2, COQ10B, KLK11, SCAF8, PEX26, CYCS, DDX18, MED24, GPHRA, RAB4A, GGH, INTS14, RBM48, H2AZ1,
GALNT15, UBE2J1, USP8, MAP3K6, ELOF1, CDC123, SMG8, ATP13A1, DBNDD1, SPATA20, SETD6, SCAF11, ACY1, STAM, PTPN13, MOB4, ZNF551, RFX7, SPTLC1, ZNF813, HSPA5, TNFRSF14, TATDN2, MIS18BP1, NEFH,
LRPPRC, TRPM3, MGST2, AGPAT5, SLC4A1AP, KLHL36, CD38, DPP8, DNAJC9, AMACR, PPP3CC, SACS, IPO4, ING3, NOL7, ASAH1, BARD1, TIMCC, RPP40, COQ3, LSM6, MRPL42, EHHADH, BLM, TNFAIP8,
COX7A1, BAG1, DNTTIP2, FAM216A, PSTPIP2, AK4, AHCTF1, BSPRY, LYRM9, TRIP12, GTF3C3, KCTD9, PLA2G5, TFAM, CTAGE8, PWP1, NAE1, ZNF443, DUS1L, SUB1, ABT1, RIPK1, SENP6, ARGLU1, TJP2,
HSD17B12, IDE, CXCR2, S100A2, SUCLA2, G3BP1, LUC7L2, LY6D, SFXN1, GTF2H5, TTC31, GOSR1, RNASE6, ZNF593, MRPS18B, LOC124904942, BCL2L14, ZNF282, BAG5, RBBP6, CDC42SE1, LARP7, SPRR2B, MVD, AIFM1,
MYBBP1A, COCH, CDR2, SRP72, SPRY2, ZMAT3, EIF4EBP3, CAPN3, ATP5F1B, WASHC4, FUT4, URI1, ZFX, IARS1, MTARC2, MKRN2, POLA1, CHRNB1, INAVA, TDG, MORC3, TRIM22, MTR, CLPB, USP1,
EPHX2, NOL9

Gene list: CRCGN015_MCF10A_48H:C23
vorinostat 3.33 um perturbation at 48 h in MCF10A (Carcinogenome)
